RYK
Homo sapiens, Harmonizome dataset CM4AI KOLF21J CRISPRi Gene Perturbation Atlas

receptor-like tyrosine kinase. The protein encoded by this gene is an atypical member of the family of growth factor receptor protein tyrosine kinases, differing from other members at a number of conserved residues in the activation and nucleotide binding domains. This gene product belongs to a subfamily whose members do not appear to be regulated by phosphorylation in the activation segment. It has been suggested that mediation of biological activity by recruitment of a signaling-competent auxiliary protein may occur through an as yet uncharacterized mechanism. The encoded protein has a leucine-rich extracellular domain with a WIF-type Wnt binding region, a single transmembrane domain, and an intracellular tyrosine kinase domain. This protein is involved in stimulating Wnt signaling pathways such as the regulation of axon pathfinding. Alternative splicing results in multiple transcript variants encoding distinct isoforms. [provided by RefSeq, Feb 2012] (NCBI Entrez Gene Database, 6259)

Set type: gene perturbation
Association: gene-gene perturbation associations by differential expression of gene A following perturbation of gene B
Measurement: gene expression by RNA-seq

Increased expression (269):
PCDHGB7, FCRL5, MTMR11, TRPV3, ALOXE3, PPP1R14C, CNGB3, APOBEC2, MOGAT1, CEACAM20, FGF16, TMEM176B, AZIN2, ZEB2, LIPK, TMEM229A, MYRF, UPK3A, ACTR3C, ACSL6, ALKAL1, CLDN14, BTBD18, CD38, SMIM17,
LYST, NPIPA8, HES3, UGT1A8, IL2RB, PDIA2, ATOH8, ATOH7, BMP1, BMP3, MS4A4E, ADCK5, SERPINA11, GNLY, SPINK1, SPINK4, SPINK6, CYP2E1, ASGR2, CHRND, OR10A2, DUSP15, PCDH8, TDRD7, CD68,
CHRNB2, TDRD9, MS4A15, OR2AJ1, KCNE3, ASPG, PTGER3, RAPSN, B3GNT9, KCNJ8, CEP295NL, SSMEM1, HCRTR2, SERF1B, SPRR1B, COL15A1, RLN1, KCNIP3, FGF23, SPATA31G1, NOMO3, ABCC11, XKRX, IMPG2, ARMCX5-GPRASP2,
F5, LEKR1, HNF1B, FMR1NB, PGA5, C9, SPRR2F, ALX1, NIBAN3, LOC114841035, LIAT1, LOC122526780, RAMACL, GREP1, CLEC20A, MPIG6B, BNIP5, GRAMD2A, TTLL13, CFAP65, S100G, CDKN2A, CCR9, ATP13A5, DDX47,
SCARA5, SLC22A14, P2RY4, P2RY8, GJA5, TMIE, IFNA2, COL20A1, RASL10A, ACTL10, IL15RA, CDX2, OR2L2, APOBEC4, IL5, MSX1, OR51B2, CALCA, OLAH, CLIP4, TUBA3D, IFIT2, MTNR1B, NYAP2, RNF39,
CA5A, AGR2, GPR12, PRSS51, CELA2B, GNG8, OR3A1, TBPL2, PHOSPHO1, OR13A1, PRAM1, CD80, MT1M, GH2, NPFFR1, FADS6, CROCC2, HAVCR1, ACKR3, HMGCS2, LRRC32, PLCD4, ADGRA1, TMEM61, BTNL2,
ARR3, HHATL, CTAGE9, SLC7A9, TNR, WFDC1, ATP10B, DUSP26, DUSP28, MYF5, ARHGAP20, PRPH, SHOX2, MR1, TCIRG1, KCNH3, MEIS2, AMPD1, LMOD2, IL12B, TMEM139, CEACAM21, SLC22A31, LAG3, TRAF3IP3,
ABI3, CHTF8, PRR22, FGB, SLC22A9, TEX19, GBX1, NR4A3, DDX53, RNASEL, ZPBP, ERVV-1, CD53, NPBWR1, SLC34A2, DEFB135, MYLK2, TMPRSS13, RBM24, EMP1, TGM2, PF4V1, PADI6, SPINT4, PADI4,
GREM1, SYTL5, THEMIS2, FNDC3B, ZNF43, CDH11, DOCK10, ANKRD55, PIH1D2, CREG2, KCNB1, ANXA9, C2CD5, RFFL, PPIE, USP43, RBM3, LCA5, RHBG, TNC, CEP126, ATG4C, FGFR3, FRMPD2, CNMD,
LDLRAD2, OR2A14, COL8A2, CYP2C8, NUBP1, DIS3, NOSIP, ACO2, RBM12B, LOXL3, OPHN1, PHB1, ERFE, COL28A1, ARHGAP30, MZF1, PTPRA, COA6, TMEM50A, MTPAP, MAGI1, POLN, GPR173, ADAMTS12, BCL2L13,
S100A4, UBR2, RAB11FIP5, ADAMTS1, TMEM39B, CCDC93, CDKN3, GAS7, ANKRD39, ENTREP1, PRPF4, NHSL3, CASK, AVL9, TARS2, PPP2CB, LRRC37A3, SAMSN1, TEX2

Decreased expression (99):
CDKN1A, OTX2, RYK, VAMP5, ZSCAN16, SATL1, TCEANC, POLM, NECAB3, INA, DIO2, KTN1, RNF103, C8orf82, CEP19, RAMAC, MESP2, GIPR, RASSF5, ADRB2, MYL3, CHRNB4, SERPINB4, PCSK1, NT5E,
ADRA2B, ASB18, OTUD1, PHYHIPL, FBXL22, HPGD, TNFSF13B, NXPE1, FGR, SLC12A1, GDNF, SERTAD4, ZCCHC12, PCDHB16, BCL2L10, PCDHA5, JHY, AGBL4, BCL6B, CXCL3, IMMT, CPT1A, AHSP, MAP1A, SEMA4F,
IRAK2, ADAMTSL4, RFX4, VPS72, ARHGEF3, TMC1, ATP8B3, CCN2, ZNF354A, TRIAP1, RARS1, ZNF267, CHORDC1, JADE2, MKS1, HBEGF, EP400, MRPS15, IFT43, PAMR1, CPE, CLYBL, CARM1, BCCIP, LBH,
GCFC2, ZNF780A, TMEM129, LAMTOR3, DENND1C, DCX, FEZF1, CCDC8, COX6C, SCN2A, CFD, FRZB, NES, PLEKHH1, SMCR8, TPRN, CMTM4, IL17RA, BCL7B, PIGC, AP3S1, ARHGAP11A, CUL7, STK3
